Gene set: Fed Diet Nd Hcd GSE104463 1
Species: Mus musculus
Database: Enrichr library RNAseq Automatic GEO Signatures Mouse
Study: GSE104463
Set type: genes differentially expressed between conditions of a GEO RNA-seq study

Up-regulated or higher (250):
Paqr5, Unc13a, Ubc, Dcdc2a, Nfkb2, Vmn2r29, Igfbp3, Brd8, Zfp236, Amn1, Osbpl5, Rbm18, Pilrb2, Gad1-ps, Kcnk2, Ahr, Shc2, Cenpc1, Ctnnd1, Sh2d4b, Oxr1, Mboat2, Natd1, Espnl, Zswim4,
Clca1, Ibtk, Cdk6, Igha, Pyroxd1, Igkv9-124, Sgms2, Pwwp4b, Gigyf1, Gm9762, C5ar2, Kif5c, Gm28439, Flnb, Krt39, Smad3, Nup210l, Adgra2, Gm11960, Egfr, Sipa1l3, Nrg1, Ctif, Atg13, AA413626,
Prkca, Epg5, Zfp57, Nav2, Wdr31, Zfp945, Tmprss11f, Alpk1, Pcmtd2, BC025446, Gm42785, Lmbr1l, Plxnb1, Zc3h4, Pvr, Slc38a2, Wnt5a, Zfp719, F11r, Dcbld2, Fmo9, Mnt, Oga, Fam107b, Rexo5,
Gm16531, Zfp386, Mus81, Sytl5, Gm20458, Ighv1-26, Micall2, Dlx6, Gm10762, Asph, Zfp7, Gm18855, Flt4, Hbegf, Mast4, Dst, Fhad1, Cirsr, Creb3l2, Peak1, Gm16223, Ankrd50, Cdh17, Trp53inp1, Fgl1,
Zfp608, Slc39a10, Pwwp3b, Zfp941, Elk4, Zfp773, Sgms1, Antxr2, Plat, Marchf7, Gpx8, Pdcd4, Csnk1g1, Sdc2, Mucl3, Acat3, Dyrk1b, P4ha2, Cdkn2aip, Slc46a1, Prss35, Gm37102, Jag1, Rhebl1, Trim30b,
Slfn4, Zbtb44, Atg2a, Sirt6, Cd44, Plod3, Tmem178b, Acmsd, Erc1, Gmeb1, Kmt5b, Slc4a11, Prokr2, Usp17ld, Ighv5-17, Sestd1, Slco1a5, Srp54b, Itgav, Sox4, Foxk1, Cxadr, Epas1, Kdm5a, Golt1b,
Gm17083, Usp35, Lamb3, Prdx2-ps1, Arap3, Aplp1, Klf7, Baiap2l1, Nrip1, Pkd1l1, Atg9b, Nt5dc3, Ikbke, Zfp799, Setmar, Lrtm3, Pard3, Fndc3b, Tasor, GM21830, Lpin1, Utp14b, Gm28438, Map2k6, Apoc2,
Apobr, Zfp37, Nbr1, Neurl1a, Glis3, Klf11, Slc12a4, 2700099C18Rik, Nt5dc2, Bcl2l11, Osmr, Rem2, Acap1, Gorab, Arhgef11, Nedd4l, Zhx2, Slc41a2, Map3k6, Alg6, Odf2l, Pak6, Fzd10, Brca1, Insrr,
Otud5, Svil, Gm44245, Nbas, Fbxl20, Mrgpra2b, Hsd17b12, Mtcl3, Cep162, Asxl1, Parm1, Gm14569, Bmp8b, Gm5537, Mycl, Dcun1d4, Flvcr2, Lrif1, Zfp292, Stxbp4, Itga2, Dagla, Tjp1, Ppfibp1, Trio,
Pnrc1, Myo10, Rnf44, Cep72, Ttc19, Zfp62, Ca9, Ano8, Srsf11, Rfx3, Cchcr1, Cldn2, Tsc22d1, Gm43960, Hivep2, Ap5z1, Zfyve27, Snap25, Csf3r, P4ha1, Calu, Rin2, Pgm2l1, Uba6, Chmp1b

Down-regulated or lower (250):
Pth1r, Insl6, Lyrm9, Trim2, Bag3, Msln, Fam89a, Hddc2, Gca, Cdc7, Mapre2, Dnd1, Ptms, Dynlt1c, Mrpl15, Pik3cb, Acer3, Aspscr1, Tob1, Usp18, Igdcc3, Tubb2a, Ear2, Ttc7, Lgals9,
Dpy19l1, GM20425, Doc2g, Cep76, Ndst2, Sirt7, Arhgap8, Usp38, Gm21769, Thap12, Erdr1x, Gstp1, Exosc7, Ighv1-5, Or51e2, Klhdc1, Rubcn, Fastkd5, Zfp980, Gnptab, Plcxd2, Ndufb11, Fam221a, Gpd1l, Notum,
Bcl9, Cyb5a, Gm13199, Prmt7, Ccdc39, Abcb6, mt-Nd3, Anpep, Dcph1, Kcnh4, Cox20, Brd7, Ppp1r13b, Bpgm, Gm2a, Madd, Zic5, Polr2e, Gata3, Ndufb10, Gins3, Kbtbd6, Ints9, Pdik1l, Ndufs3,
Ccdc92, Lpcat3, Ppargc1b, Taok2, Nceh1, Fth1, Ift54, Cd22, Cipc, Mknk2, Commd1, Phospho2, Slc25a23, Sco2, Cst7, Mgst1, Gm17147, Slc25a25, Ndufa10, Cx3cl1, Pfdn5, Uqcr10, Usf3, Bcorl1, Acsf2,
Atp6v0d2, Sap30, Zswim1, Cbx8, Gmfg, Cyp27a1, Rps12-ps3, Plagl2, Abtb3, Pkp3, Slc25a5, Mphosph10, Clec1b, Sord, Setd6, Them6, Ptges3-ps, Klb, Zbed4, Tmt1a, Ucp2, Dnajb4, Gpcpd1, Mst1r, Gstt1,
Ankrd40, Pard6g, Pptc7, Trim65, Nrp2, Atoh8, Noc4l, Trbv29, Tespa1, Mocos, 9930012K11Rik, Gm18588, Repin1, Arl6ip1, Dgka, Slc27a3, Twf2, Gimap7, Man2b1, Zcchc2, Comt, Tent5c, Gm13835, Tob2, Esam,
Rpl29, Lpl, Cdc14a, Alox15, Timm29, Ncoa3, Aopep, Apba2, Hexim1, Igkv2-137, Slc7a2, Mylip, Rpl18a, Nubp1, Tmco4, Cln6, Plekhh3, Celsr1, Panx1, Atxn7, Ccne1, Flvcr1, Hus1, Glul, Dffa,
Sez6l2, Cgn, Psma3, Hs3st6, Crip1, Hrnr, Endou, Akr1c20, Baiap2, Sh2d1a, Plekhm2, Romo1, Cep70, Prrt2, Klra8, Sqor, Trdmt1, Mapk14, Rnase4, Kpna2, Akap17b, Inca1, Lactb, Ipo13, Adgrl2,
Sgpp1, Pld3, Pla2g7, Ism2, Cfap126, Adh1, Iqsec3, Mid1-ps1, Cbx4, C1s2, Engase, Helq, Caskin2, Bacc1, Myzap, Mkrn2, Smpd2, Fgf13, Lysmd2, Ctsz, Prpf38a, Gstm1, Mras, Ighv1-63, Gm4332,
Bex3, Tgfbr3, Ostm1, Chfr, Frrs1l, Fmo4, Gm9392, Tspan15, Ccdc117, Fermt2, Sec14l1, Trim29, Ang, Gpd2, Dapk2, Fem1a, Mpc1, Rab23, Bak1, Sh3bgrl3, 2510009E07Rik, Hacd3, Rhou, Myom3, Cyp2c68
